Set: NF1
Species: Homo sapiens
Database: Harmonizome dataset LINCS L1000 CMAP CRISPR Knockout Consensus Signatures
Description: neurofibromin 1. This gene product appears to function as a negative regulator of the ras signal transduction pathway. Mutations in this gene have been linked to neurofibromatosis type 1, juvenile myelomonocytic leukemia and Watson syndrome. The mRNA for this gene is subject to RNA editing (CGA>UGA->Arg1306Term) resulting in premature translation termination. Alternatively spliced transcript variants encoding different isoforms have also been described for this gene. [provided by RefSeq, Jul 2008] (NCBI Entrez Gene Database, 4763)
Link: https://ncbi.nlm.nih.gov/gene/4763
Set type: gene perturbation
Association: gene-gene associations by differential expression of gene A following perturbation of gene B
Measurement: gene expression by L1000 assay

Increased expression (250):
MAP7, XIC, IFI27, TPM4, CA2, ANXA1, CLU, TRAM1, TPD52L1, CSTA, CAV2, CLEC2B, SSBP2, ALDH7A1, ABLIM1, DKK1, KRT23, CXCL8, TENT5A, RBMS1, FABP5, CD59, F2RL1, SGK1, ZDHHC6,
TACSTD2, IL6ST, CKS2, SPRR3, CRYAB, CITED2, ARHGAP29, PRNP, FABP4, RDX, LMO2, TLR4, PROS1, ADIRF, CRABP2, SELENOT, HACD3, LY96, STAT3, KLK7, GATM, KLK10, KLK6, PTK2, PDP1,
S100P, DNAJB9, GUSBP3, SELENOP, S100A9, CTTN, RHOBTB3, TNFSF10, DDX21, HPGD, ANXA3, CDCA4, EIF5A, RNFT1, ME2, RAB32, YIPF5, PERP, OAT, CNTN1, F13A1, ATP6V1G1, S100A2, PEA15, SLC1A3,
SPINK2, PEX3, KLF6, BMP4, ATP6V1D, NPM1, ID2, MCL1, REEP5, SERPINB2, CLDN10, HACD1, CSRP3, MRPL13, AKR1B10, DHRS2, PHACTR2, NDUFB3, KLK8, B3GNT2, MAP1LC3B, FOXC1, CRIP1, PLK2, TM4SF1,
RSL24D1, TRIM22, DSG3, HHEX, S100A8, IFI44L, CD36, PMAIP1, PLSCR4, LYRM2, DEFB1, PEG3, DAZAP2, HERPUD1, SAT1, ITGA6, SRSF1, RAB1A, S100A10, EREG, HBB, CYB5R2, TMEM70, TSPAN5, ELL2,
ST6GALNAC5, CHI3L2, TSPO, LGALS3, RND3, IFNGR1, ZNF91, ID4, MYOF, CAV1, RIDA, ALDH1A3, SERPINB1, COMMD10, RNASE1, RPP14, TPBG, PPA1, AP1S1, CDKN1A, SERPINE2, LEPROT, CXCL14, IL18, EIF2S3,
DLG1, ANXA2P2, ZMAT3, ITM2A, IGF2BP3, HOPX, NMD3, CANX, PCLAF, CXCL10, NDUFS4, ANXA2, CHMP2B, MYO1C, MRPL42, SH3GLB1, TUBB2A, ATP5MG, GLIPR1, MYO1B, PNO1, PLEK, CASP4, IFIT3, DSC2,
POLR2K, CRK, RHOH, ARHGEF3, PTS, SLC31A2, FHL2, COX7B, MT1E, TSC22D2, STX7, GPM6B, SLC38A2, RAB9A, DUSP1, OSMR, VSIG4, MOCS2, PTRH2, PTHLH, IFI16, RAB3GAP2, PELI1, CCL14, MRPL18,
CPVL, FOLR1, PPP4R3A, METRN, ENY2, NAT1, NOP10, ECHDC1, ARL5A, TGFBR2, NAB1, EIF5, ITPR1, STOM, ATP5F1C, SPRR1B, VAMP8, DUSP11, CALD1, GLRX3, NEK7, ATF3, CCDC6, TPD52, SCARB2,
NSA2, ATP5MJ, ARL1, TAF9, THBD, SMPDL3A, B3GALNT1, HMOX1, AKR1C3, AIM2, NRCAM, DNASE2, MRPL39, MCUB, LXN, CD14, DCPH1, REL, ADA, PKP2, GAS1, TSPAN13, RAB11FIP1, SPRR2B, HSPE1

Decreased expression (250):
RPS4Y1 WDR7 OLFM4 KDM5D EIF1AY VEGFA DEGS1 TNIP1 COL9A2 PAN2 BRCA1 SYNGR3 TBCD FASN TUBB2B RTN1 JCHAIN FBLN1 RRBP1 KLK3 IGFBP5 PACSIN2 MUC5B SLIT2 MMP12
SFTPA2 CSGALNACT1 KIAA0930 A2M TFF3 CDH1 KLK2 DIPK1A PENK CHKB CCNI HLA-DQA1 LGR5 GREM1 TGM2 GPD1L NBL1 JPT2 SDC1 ACP3 SPRED2 PCP4 SIDT2 AKR7A2 DCXR
CX3CL1 MDC1 PRKCA WNT5B REPIN1 ABCC3 EPHB2 PRKDC MOXD1 DGS2 LRP4 TMSB15A MED22 TCIRG1 GUSB AGR2 ACADVL COL7A1 LRRC15 ZBTB18 DDX3Y TMX4 ENO2 OGFOD3 POU2AF1
ADCY1 ATP6V0E2 NVL SMG7 NUCKS1 IQCE GNAS PTN SMTN COCH NDUFS8 SORBS2 MUC4 WWP2 RERE PLD3 GLOD4 ROBO1 CASP10 MLPH KDM1A CCL5 AGRN CYP1B1 KCNN2
PTP4A2 SLC38A10 PRPF8 NCOR2 TIMM17B KHSRP TSPAN4 MICALL2 ARG2 SRC TIMP3 PNPLA6 NETO2 NSD2 MCOLN1 AEBP1 KRT15 IGFBP1 MCM5 LIG1 SF3A2 OS9 INTS1 TECR MAOA
PDE4A RAPSN DDAH1 NME3 VARS1 DENND2B POLD1 GEM SKIC2 NDC80 MXRA7 IQSEC1 SEMA4C COMP NARS1 TMEM158 GSE1 HDLBP TMC5 FOXM1 NBAS TM9SF3 PCYOX1L FOLH1B TRIM28
MSMB STC1 SETBP1 BGN NELL2 CNPY3 SLC3A1 TAPBP LEFTY1 RNF144A PRKCSH COL1A2 AGPAT1 SLC7A1 GPI CIT LMNB2 ABHD2 TSC2 AP2A2 SPOCK1 CD38 NARF NKX3-1 FAM13A
NAGA XYLT1 USP9Y MAZ LONP1 ZBED1 CLIP2 NEDD9 SLC26A6 VPS51 KIF4A WBP2 FADS1 NUCB1 COL16A1 DPYSL3 DACH1 GTSE1 LGALS13 KCNN4 CRISPLD2 TADA2A NEO1 KIF18B LDLRAD4
WDR13 FZD10 CDK5RAP3 CYP27B1 CBS SV2A CTDNEP1 FUS PIP5K1B GTPBP1 HNRNPD CDC42EP3 IL27RA CD1E BCOR USP7 HNRNPA3 RTN3 CDC25B XPO7 IDO1 TRRAP EHMT2 ABCC1 FECH
HNRNPM CIZ1 TFF1 CYB5R3 TACC2 CS SYNM CCNF EIF2AK2 ELF3 CEACAM7 ZMIZ1 PER2 TUBA1A ANKH MAP3K6 ATP2A3 ATP6V0A1 RNPEPL1 ASPSCR1 SIRT3 NR5A1 KIFAP3 INSIG1 NSF
